Organism: Homo sapiens
Source: Enrichr library LINCS L1000 Chem Pert
Set type: genes differentially expressed after treatment with a drug or compound
Resource: https://clue.io/

Up-regulated or higher (76):
- ABCC3 (ATP binding cassette subfamily C member 3)
- ACTL7A (actin like 7A)
- ADARB1 (adenosine deaminase RNA specific B1)
- ADCY9 (adenylate cyclase 9)
- ADCYAP1 (adenylate cyclase activating polypeptide 1)
- ADH5 (alcohol dehydrogenase 5 (class III), chi polypeptide)
- ADSL (adenylosuccinate lyase)
- AGRN (agrin)
- AKR1C3 (aldo-keto reductase family 1 member C3)
- AKR7A2 (aldo-keto reductase family 7 member A2)
- AKT3 (AKT serine/threonine kinase 3)
- AMT (aminomethyltransferase)
- AMZ2 (archaelysin family metallopeptidase 2)
- ANK1 (ankyrin 1)
- ARG2 (arginase 2)
- ASCL1 (achaete-scute family bHLH transcription factor 1)
- ATP6V0A1 (ATPase H+ transporting V0 subunit a1)
- ATP6V0E1 (ATPase H+ transporting V0 subunit e1)
- BAX (BCL2 associated X, apoptosis regulator)
- BBX (BBX high mobility group box domain containing)
- BRD3OS (BRD3 opposite strand)
- CACYBP (calcyclin binding protein)
- CAPRIN1 (cell cycle associated protein 1)
- CARD10 (caspase recruitment domain family member 10)
- CASKIN2 (CASK interacting protein 2)
- CCDC144A (coiled-coil domain containing 144A)
- CCNA2 (cyclin A2)
- CDC20 (cell division cycle 20)
- CGREF1 (cell growth regulator with EF-hand domain 1)
- CHRNA2 (cholinergic receptor nicotinic alpha 2 subunit)
- CLU (clusterin)
- COMT (catechol-O-methyltransferase)
- COPS8 (COP9 signalosome subunit 8)
- CREB1 (cAMP responsive element binding protein 1)
- DECR2 (2,4-dienoyl-CoA reductase 2)
- DENR (density regulated re-initiation and release factor)
- DHX9 (DExH-box helicase 9)
- DNAH3 (dynein axonemal heavy chain 3)
- DRD1 (dopamine receptor D1)
- DTL (denticleless E3 ubiquitin protein ligase adapter)
- DUSP22 (dual specificity phosphatase 22)
- DYNC1LI2 (dynein cytoplasmic 1 light intermediate chain 2)
- ECPAS (Ecm29 proteasome adaptor and scaffold)
- EIF1AX (eukaryotic translation initiation factor 1A X-linked)
- ENSA (endosulfine alpha)
- EPN2 (epsin 2)
- FBXO24 (F-box protein 24)
- FGFR4 (fibroblast growth factor receptor 4)
- FRMPD1 (FERM and PDZ domain containing 1)
- FXR1 (FMR1 autosomal homolog 1)
- GAR1 (GAR1 ribonucleoprotein)
- GART (phosphoribosylglycinamide formyltransferase, phosphoribosylglycinamide synthetase, phosphoribosylaminoimidazole synthetase)
- GHR (growth hormone receptor)
- GTPBP8 (GTP binding protein 8)
- H2BC21 (H2B clustered histone 21)
- H4C4 (H4 clustered histone 4)
- HOXB8 (homeobox B8)
- IL16 (interleukin 16)
- IL1R2 (interleukin 1 receptor type 2)
- INVS (inversin)
- KIAA0319L (KIAA0319 like)
- LDB1 (LIM domain binding 1)
- MIIP (migration and invasion inhibitory protein)
- MTCL1 (microtubule crosslinking factor 1)
- PECR (peroxisomal trans-2-enoyl-CoA reductase)
- PKP3 (plakophilin 3)
- PLS1 (plastin 1)
- PROM1 (prominin 1)
- PTGS2 (prostaglandin-endoperoxide synthase 2)
- PTK2B (protein tyrosine kinase 2 beta)
- RASGRF1 (Ras protein specific guanine nucleotide releasing factor 1)
- RELB (RELB proto-oncogene, NF-kB subunit)
- RNF34 (ring finger protein 34)
- SNX6 (sorting nexin 6)
- STK10 (serine/threonine kinase 10)
- USP14 (ubiquitin specific peptidase 14)

Down-regulated or lower (24):
EPHA4, ST7, ANO10, BCAR3, IL1B, SERPINA6, JMJD6, ATP6V1D, EIF4EBP1, MOG, ZNF862, GUCY1A2, P2RY13, DCAF8, DUSP4, APOA1, TRAM2, ZNF821, PTPN21, FKBP4, BCL2, ZNF83, ATM, ASGR1

Set: CPC019 MCF7 24H-BRD-K31856043-10.0
